# PLEKHG4

Organism: Homo sapiens
Source: CM4AI KOLF21J CRISPRi Gene Perturbation Atlas, Harmonizome

Up-regulated genes (236):
ACTL10, ADGB, ALAD, ALDH18A1, ALPG, ANK1, ANKRD33, ARMH2, ARSD, ARSF, BIN2, C11orf16, C2CD5, CAPSL, CASP4, CCDC198, CCER1, CCN5, CD79A, CD8B, CDC45, CES4A, CFAP45, CFAP74, CGB2,
CHRDL2, CHRFAM7A, CHRM4, CIBAR2, CIDEC, CKMT2, CLDN2, CLRN3, CPLX1, CPVL, CRX, CRYBA1, CTSW, CTXN2, CXCR2, CYP26B1, DERPC, DHRS4, DNAJB14, DNAJC22, DSTYK, DYNLRB2, EBF3, EDN2, EIF2B4,
ELAVL4, ELOC, ENTPD8, EPN2, EPX, ERO1B, ESR1, ETS1, EXOC3L4, EZHIP, FAAH2, FAM216B, FAM53B, FAM9B, FGB, FIMP1, FOXO3B, GALNT15, GC, GCM1, GFPT2, GMCL2, GP2, GP5, GPBAR1,
GPR52, GPRC6A, GRK2, GUCA1C, GYPB, H2AC4, HBM, HLA-DPA1, HLX, HMGB1, HOPX, HRCT1, HS3ST6, IFT20, IGFL2, IGIP, IL1R2, INSRR, IRAG2, IRX1, IRX4, ITIH6, ITK, ITPA, KCNA10,
KLHL1, KLK4, LEKR1, LGI2, LILRB3, LINGO1, LIPG, LOC114841035, LOC122539214, LOC124903233, LRRC38, LRRC40, LRRK2, LTAP1, LURAP1L, MAGEL2, MAMLD1, MARCOL, MED29, MEOX1, MGP, MLN, MRLN, MROH7, MUCL3,
MX2, MYH13, MYO1A, NANOS2, NDUFA12, NEU4, NIM1K, NIPAL4, NKX6-3, NME1, NOP2, NPHP1, NR0B1, NRGN, NUP35, NXF3, NYX, OAS2, OPTC, OR10A6, OR2L2, OR4D9, ORC1, OTOS, OXT,
P2RX3, PABIR2, PAX3, PCDH8, PCDHGB5, PHOSPHO2, PIDD1, PIP5K1C, PNOC, PPME1, PPP1R27, PRB1, PREP, PRR14L, PRR18, PTGDR2, PTK6, PTPN22, RAB22A, RAB7B, RAG1, RAX, RBBP8NL, RBFA, RBP4,
RGS8, RMP64, RNASE11, RPEL1, RPL39L, RRP8, RUFY4, SAP30L, SCUBE2, SELE, SERTM2, SEZ6L, SH2D1A, SH2D6, SIT1, SLC25A19, SLC28A3, SLC6A12, SLC6A7, SLCO1C1, SLITRK1, SMIM22, SMIM7, SMPD1, SOX1,
SOX6, SPATA31F3, SPDYC, SPDYE8, SPINK8, SRGN, STAG2, SULT1A2, TACR2, TAF9B, TAFA4, TAS2R38, TBC1D21, TDRD6, TFEB, TMEM160, TRABD, TREX2, TRIM75, TRPC6, TRPC7, TSGA13, TSPAN1, TSPAN16, TWIST1,
TYR, UCP3, UPK3BL2, VN1R1, VSNL1, VSX1, VWA7, WFDC6, ZNF141, ZNF385C, ZNF471
